CKS1B
Homo sapiens, CM4AI KOLF21J CRISPRi Gene Perturbation Atlas, Harmonizome

Up-regulated genes (272):
ABCA4, ABLIM1, ABTB3, ACP7, ADGRF5, ADGRL3, ADRA1A, AKAIN1, ALLC, ALOXE3, ANKRD30B, ANKS4B, ANXA10, ANXA8, AP1M2, APBB1IP, APOL6, AQP1, AREL1, ARHGEF12, ARMH1, ASCL1, ASGR2, ATOH7, ATXN1,
BRDT, BSCL2, C12orf56, C8A, CACNA1A, CALD1, CALM3, CARD18, CASQ2, CATSPER3, CBLN3, CBX8, CCDC160, CCDC166, CCDC61, CCN5, CCNI, CCR7, CD274, CD74, CDK7, CDRT15, CFAP95, CHCT1, CHRNA2,
CHURC1, CKMT1A, CLDN2, CNPY1, COL5A2, COPS2, CPPED1, CPXM1, CRH, CRTAC1, CRYGA, CSAG3, CSF1R, CST4, CSTA, CXCL3, CYBA, DENND11, DHRS9, DLX6, DOC2A, DRD2, DRD3, DUSP6, EGFL6,
EIF4G3, ELAPOR1, ELOVL3, ENTREP1, ERBB4, ERFL, ERVV-2, ESM1, EVI5, F13B, FAM81B, FCAR, FFAR4, FGL2, FHIP1A, FOXC2, FOXN4, FOXS1, FUBP1, GAL, GALC, GALNT5, GCNA, GFI1B, GJA1,
GJA5, GLRA3, GLT1D1, GLTP, GLYATL3, GNG7, GNRHR, GOLGA8T, H4C15, HADH, HAND2, HAVCR1, HKDC1, HLA-DMB, HSPB7, HTR3B, HUS1B, HYAL4, IL31RA, IL5, INPP5F, ITGAL, JAKMIP2, JOSD2, KCNN4,
KCP, KIAA1614, KLHDC1, KLK2, KRTCAP2, KYAT3, LHFPL7, LIPJ, LIX1, LPO, LRRC15, LRRC52, LRRC56, LRRC61, LTAP1, LYPLAL1, LYZL6, MAGED4, MAJIN, MAPK4, MARCHF8, MAS1, MAT1A, MATN3, MBD5,
MDFIC2, MDN1, MPP1, MRPS33, MS4A4A, MSANTD5, MT1HL1, MYCT1, MYOM3, NANOS3, NFYC, NPIPA9, NR2C1, NRGN, NRSN1, NRXN1, NT5C1B, NTRK2, NUTM2F, OCSTAMP, OR14J1, OR56A3, OSBPL1A, OXR1, P2RY6,
PBOV1, PCDHA3, PCDHB7, PCDHGA4, PFN2, PHOSPHO1, PIK3R4, PLA2G12B, PLEKHA4, PLET1, PLPP1, PLPPR5, PNMA6F, PNPLA1, POPDC2, POTEF, PROX1, PRSS33, PRSS41, PRSS56, PTGER2, PTGS2, PTH1R, PTPN2, PTPN22,
RFLNB, RGMB, RHAG, RMP24, RNF227, RPS20, RPUSD4, S100A3, SAA2, SCARF1, SCGN, SEPTIN2, SERF1A, SERF2, SERPINA11, SERPINC1, SHROOM3, SIX3, SLC20A1, SLC25A29, SMLR1, SORL1, SOSTDC1, SOX2, SP5,
SPATA31H1, SPATA33, SPDYA, SPN, SPRY2, SRD5A2, SSTR5, SUPT20HL1, TAS2R1, TAS2R19, TBC1D21, TBC1D30, TBC1D3L, TCEA2, TEX11, TM4SF20, TMA7, TMC2, TMEM117, TMEM79, TMIGD2, TMPRSS6, TNNT3, TPTE, TRIML1,
TRPM6, TTC24, TUBA3E, UBE2G1, UBTD2, UGT2A1, UGT2B11, USP30, VEGFD, VGLL4, VWA1, WASHC4, WDR19, WNT9B, YTHDC2, ZAR1, ZC2HC1B, ZIC4, ZIM2, ZNF208, ZNF517, ZNF593OS
